Organism: Homo sapiens
Source: Enrichr library LINCS L1000 Chem Pert
Set type: genes differentially expressed after treatment with a drug or compound
Resource: https://clue.io/

Up-regulated or higher (80):
- CAT (catalase)
- CYFIP2 (cytoplasmic FMR1 interacting protein 2)
- MVP (major vault protein)
- GPNMB (glycoprotein nmb)
- ID2 (inhibitor of DNA binding 2)
- APOE (apolipoprotein E)
- SC5D (sterol-C5-desaturase)
- GPM6A (glycoprotein M6A)
- CLIC3 (CLIC family member 3)
- PROM1 (prominin 1)
- BASP1 (brain abundant membrane attached signal protein 1)
- LY75 (lymphocyte antigen 75)
- DEFB1 (defensin beta 1)
- GSTA4 (glutathione S-transferase alpha 4)
- RBM15B (RNA binding motif protein 15B)
- RAB9A (RAB9A, member RAS oncogene family)
- TTC38 (tetratricopeptide repeat domain 38)
- FGFR3 (fibroblast growth factor receptor 3)
- PPL (periplakin)
- GATM (glycine amidinotransferase)
- DBI (diazepam binding inhibitor, acyl-CoA binding protein)
- BDH2 (3-hydroxybutyrate dehydrogenase 2)
- KRT14 (keratin 14)
- HMGN3 (high mobility group nucleosomal binding domain 3)
- SEMA5A (semaphorin 5A)
- PSPH (phosphoserine phosphatase)
- FADS1 (fatty acid desaturase 1)
- SGK1 (serum/glucocorticoid regulated kinase 1)
- PRKAR2B (protein kinase cAMP-dependent type II regulatory subunit beta)
- KCNJ16 (potassium inwardly rectifying channel subfamily J member 16)
- HLA-DPB1 (major histocompatibility complex, class II, DP beta 1)
- MSMO1 (methylsterol monooxygenase 1)
- NUPR1 (nuclear protein 1, transcriptional regulator)
- RBKS (ribokinase)
- ACSL1 (acyl-CoA synthetase long chain family member 1)
- DDIT4 (DNA damage inducible transcript 4)
- GPER1 (G protein-coupled estrogen receptor 1)
- QPRT (quinolinate phosphoribosyltransferase)
- SCD (stearoyl-CoA desaturase)
- GSTA1 (glutathione S-transferase alpha 1)
- LSS (lanosterol synthase)
- CEBPA (CCAAT enhancer binding protein alpha)
- SLC7A7 (solute carrier family 7 member 7)
- NIPSNAP1 (nipsnap homolog 1)
- ACAA1 (acetyl-CoA acyltransferase 1)
- PDZK1 (PDZ domain containing 1)
- MAF (MAF bZIP transcription factor)
- ERBB2 (erb-b2 receptor tyrosine kinase 2)
- VAT1 (vesicle amine transport 1)
- HMOX1 (heme oxygenase 1)
- MINDY1 (MINDY lysine 48 deubiquitinase 1)
- EPHX1 (epoxide hydrolase 1)
- SORBS3 (sorbin and SH3 domain containing 3)
- ALDH2 (aldehyde dehydrogenase 2 family member)
- MPC2 (mitochondrial pyruvate carrier 2)
- GPX4 (glutathione peroxidase 4)
- EPS8L2 (EPS8 signaling adaptor L2)
- TRIP6 (thyroid hormone receptor interactor 6)
- PBLD (phenazine biosynthesis like protein domain containing)
- TSPYL5 (TSPY like 5)
- CTSD (cathepsin D)
- KLF4 (KLF transcription factor 4)
- SYNE2 (spectrin repeat containing nuclear envelope protein 2)
- PIK3R1 (phosphoinositide-3-kinase regulatory subunit 1)
- FTH1 (ferritin heavy chain 1)
- LYN (LYN proto-oncogene, Src family tyrosine kinase)
- SNHG32 (small nucleolar RNA host gene 32)
- HMGCS1 (3-hydroxy-3-methylglutaryl-CoA synthase 1)
- LMO2 (LIM domain only 2)
- NPC2 (NPC intracellular cholesterol transporter 2)
- AMACR (alpha-methylacyl-CoA racemase)
- FXYD2 (FXYD domain containing ion transport regulator 2)
- BEX3 (brain expressed X-linked 3)
- CLU (clusterin)
- SLC4A4 (solute carrier family 4 member 4)
- CCNG2 (cyclin G2)
- CCDC92 (coiled-coil domain containing 92)
- ALAD (aminolevulinate dehydratase)
- CA2 (carbonic anhydrase 2)
- CSTA (cystatin A)

Down-regulated or lower (88):
- LPAR6 (lysophosphatidic acid receptor 6)
- CXCL1 (C-X-C motif chemokine ligand 1)
- SHC1 (SHC adaptor protein 1)
- PHLDA1 (pleckstrin homology like domain family A member 1)
- INPP1 (inositol polyphosphate-1-phosphatase)
- DUSP6 (dual specificity phosphatase 6)
- FHL2 (four and a half LIM domains 2)
- CEACAM1 (CEA cell adhesion molecule 1)
- ADAM9 (ADAM metallopeptidase domain 9)
- FAT1 (FAT atypical cadherin 1)
- PLA2G2A (phospholipase A2 group IIA)
- CCN2 (cellular communication network factor 2)
- CXCL3 (C-X-C motif chemokine ligand 3)
- XBP1 (X-box binding protein 1)
- DCBLD2 (discoidin, CUB and LCCL domain containing 2)
- SPTAN1 (spectrin alpha, non-erythrocytic 1)
- PHLDA2 (pleckstrin homology like domain family A member 2)
- KRT18 (keratin 18)
- STEAP1 (STEAP family member 1)
- COL15A1 (collagen type XV alpha 1 chain)
- CLDND1 (claudin domain containing 1)
- MYB (MYB proto-oncogene, transcription factor)
- PLAUR (plasminogen activator, urokinase receptor)
- TSPAN8 (tetraspanin 8)
- SLC35F2 (solute carrier family 35 member F2)
- CD55 (CD55 molecule (Cromer blood group))
- CD200 (CD200 molecule)
- WT1 (WT1 transcription factor)
- ITM2A (integral membrane protein 2A)
- MAFF (MAF bZIP transcription factor F)
- ITGB5 (integrin subunit beta 5)
- EMP1 (epithelial membrane protein 1)
- TFPI (tissue factor pathway inhibitor)
- LIF (LIF interleukin 6 family cytokine)
- ELK3 (ETS transcription factor ELK3)
- SOCS2 (suppressor of cytokine signaling 2)
- THBS2 (thrombospondin 2)
- PLCB4 (phospholipase C beta 4)
- COL14A1 (collagen type XIV alpha 1 chain)
- ICAM1 (intercellular adhesion molecule 1)
- EPHA2 (EPH receptor A2)
- KRT19 (keratin 19)
- REXO2 (RNA exonuclease 2)
- SQOR (sulfide quinone oxidoreductase)
- COL3A1 (collagen type III alpha 1 chain)
- TM4SF1 (transmembrane 4 L six family member 1)
- AKAP12 (A-kinase anchoring protein 12)
- DHRS2 (dehydrogenase/reductase 2)
- EGR1 (early growth response 1)
- PDLIM3 (PDZ and LIM domain 3)
- CCN1 (cellular communication network factor 1)
- ITGA6 (integrin subunit alpha 6)
- SFRP4 (secreted frizzled related protein 4)
- TIMP3 (TIMP metallopeptidase inhibitor 3)
- SERPINE1 (serpin family E member 1)
- IER3 (immediate early response 3)
- CSGALNACT1 (chondroitin sulfate N-acetylgalactosaminyltransferase 1)
- ALDH1A3 (aldehyde dehydrogenase 1 family member A3)
- CXCL8 (C-X-C motif chemokine ligand 8)
- SPRY1 (sprouty RTK signaling antagonist 1)
- IGF1 (insulin like growth factor 1)
- ITPR1 (inositol 1,4,5-trisphosphate receptor type 1)
- MBNL2 (muscleblind like splicing regulator 2)
- PLN (phospholamban)
- F2RL1 (F2R like trypsin receptor 1)
- TFF3 (trefoil factor 3)
- CEMIP2 (cell migration inducing hyaluronidase 2)
- COL6A3 (collagen type VI alpha 3 chain)
- GLRX (glutaredoxin)
- STK26 (serine/threonine kinase 26)
- ISG20 (interferon stimulated exonuclease gene 20)
- ERG (ETS transcription factor ERG)
- FOSL1 (FOS like 1, AP-1 transcription factor subunit)
- KIT (KIT proto-oncogene, receptor tyrosine kinase)
- SPTBN1 (spectrin beta, non-erythrocytic 1)
- CCL20 (C-C motif chemokine ligand 20)
- S100P (S100 calcium binding protein P)
- CD24 (CD24 molecule)
- KRT8 (keratin 8)
- GALNT7 (polypeptide N-acetylgalactosaminyltransferase 7)
- IGHM (immunoglobulin heavy constant mu)
- ECT2 (epithelial cell transforming 2)
- TGFBR2 (transforming growth factor beta receptor 2)
- PNO1 (partner of NOB1 homolog)
- DUSP5 (dual specificity phosphatase 5)
- SLC16A3 (solute carrier family 16 member 3)
- AGO2 (argonaute RISC catalytic component 2)
- TNFRSF12A (TNF receptor superfamily member 12A)

Set: LJP009 HEPG2 24H-KIN001-265-0.12
